Set: c-MYC_KD_GDS2526_110_human_BT-474 BREAST CANCER cell line
Species: Homo sapiens
Database: Harmonizome dataset GEO Signatures of Differentially Expressed Genes for Gene Perturbations
Study: GDS2526
Link: http://www.ncbi.nlm.nih.gov/geo/query/acc.cgi?acc=GDS2526
Set type: gene perturbation
Association: gene-gene associations by differential expression of gene A following perturbation of gene B
Measurement: gene expression by microarray

Increased expression (224):
ADAM1A, ADAM32, AGL, AGPAT4, ALDH16A1, ALG10, AMZ2P1, ANKRD30BP2, ANKZF1, ANXA5, ARFGAP2, ARHGAP24, ASS1, ASXL3, ATAD3B, ATP12A, ATRIP, AXL, BABAM2, BDNF-AS, BFSP1, BLOC1S3, BTRC, C19orf48P, CAB39L,
CABLES2, CALML4, CALML6, CALY, CATSPER1, CCL22, CD83, CD84, CEP89, CHGA, CHI3L2, CKMT2-AS1, CKS1B, CNR2, COX16, CTXN3, CYP2F1, CYTL1, CYTOR, DAGLB, DDX60, DLX1, DNHD1, DTX2, DUSP21,
DYNC1I2, EBF1, EBNA1BP2, EBPL, EGLN3, EHF, EIF1AY, EIF3J, ENG, EPHB3, ESX1, F11, FAM167B, FAM185A, FAM66D, FBP1, FBXL5, FDXR, FGF11, FLJ32255, FLJ41455, FRAT2, GCKR, GFI1, GLIS1,
GMPPB, H2AC8, H2BC5, HHCM, HOOK1, HOXA1, HRH1, IFRD1, IFT70B, IGFL2, IGLV4-3, IL36R, IPO5P1, IRF2BP1, ITGA2B, KCNG3, KDM1B, KIAA1586, KTI12, LCA5, LCN12, LDB1, LILRB4, LIMS2, LINC-PINT,
LINC00311, LINC00668, LINC00674, LINC00705, LINC00920, LINC01020, LINC01360, LINC01361, LMBR1L, LOC100130175, LOC100130219, LOC100287808, LOC100505592, LOC100506047, LOC100507281, LOC101929413, LOC102724612, LOC202181, LOC253573, LOC285074, LOC339468, LOC441242, LOC645188, LOC79160, LSMEM2,
MAGT1, MARCKS, MC4R, MEIS1, MICB, MICU3, MPST, MSI1, MTCH1, MYBL2, NAA38, NAAA, NBEAP1, NDRG2, NDUFV3, NEXN, NFKBIB, NNT, NRG3, NUDCD1, OCM2, OCRL, OPN1SW, OTOS, PAFAH1B3,
PBX3, PDZD11, PF4, PGRMC2, PIP5KL1, PITPNA, PLEKHA4, PLPP4, PPT1, PRNP, PRXL2C, PTGFR, PTH1R, RAX2, RER1, RHOBTB1, RPL14, SACM1L, SAP30L-AS1, SCGB3A1, SCP2D1-AS1, SEMA5B, SFTA3, SH3GL1, SHANK3,
SHC4, SLC16A4, SLC22A12, SLC24A5, SLC25A10, SLC25A6, SLC30A3, SLC37A3, SMTNL2, SNAPC2, SNORA28, SOCS2-AS1, SPANXA2-OT1, SPATA12, SPCS3, SPMIP8, SQOR, SREBF1, SS18, SUMO1, TBKBP1, TEN1, TIGD6, TJP1, TKTL2,
TMCC2, TMEM105, TMEM154, TMEM216, TMPRSS12, TRAC, TRAV8-3, TRIP4, TTC16, TTC4, TTYH2, TXNL4B, UCN2, UGT8, VPS26A, WDR64, WFDC6, XKR4, ZCCHC17, ZNF34, ZNF354A, ZNF527, ZPBP2, ZXDA

Decreased expression (250):
TEX19 PVT1 SPOPL L3MBTL3 SULT1C4 TIGD3 USP29 UQCRFS1 TMEM150A GABRA6 YWHAG TH RBX1 OCA2 LGALS13 SLC5A8 RSPO4 PAGE4 USP18 TBC1D27P ASH2L DDRGK1 LY6H ABCA9 PPP1R3F
LOC100288238 OR2L2 TRBC2 FLJ30679 GASK1A STX1B IFI27L2 RNF217-AS1 GPR88 NKX2-1-AS1 MYO7A SUPT7L CYP7B1 FBXO3 DTX3L LOC102606465 SYNE4 HEXIM1 FNDC8 SACK1E H2BC4 REN NUP58 SPACA7 CLCN2
EXTL2 LEFTY2 MRPS6 SGCE TMEM128 COQ10A PRSS50 MMP24OS FLT1 GYG1 CDIP1 SF3A1 THBD PCDHB15 TRMT112 KDM2B LOC401052 TRAPPC3 CCNE2 TRBV24-1 TMEM100 HMGN2P46 LOC100505851 IL4I1 CSNK1E
RPS6KA1 FOXJ3 FMC1 PROS1 LINC01393 GPR84 SLC35A4 RHBDF2 LINC00560 CFAP45 NCBP2AS2 DUS3L TNIK BTBD7 CTDP1 ZWILCH NBPF8 HARS2 CUEDC2 C3orf85 RAB21 ATRNL1 MED12 NOG SLC25A53
SH3PXD2A-AS1 COX7B2 CYP24A1 CA4 ELOCP28 LOC339298 LOC100287210 LIMA1 VWA8 PALLD ARL4A DRG1 SPMIP11 GTF2I LOC100507506 FUBP1 POLR3GL NIP7 SLC35E3 SMYD5 KCNK3 RPGR LOC728061 WDR87 VSIG10
CLINT1 HPS6 BSN-DT LOC101928052 INPP5K LOC100133130 NCAPD3 LILRA4 PLEKHG2 C1QBP LOC158402 PARP6 NNT-AS1 S100A3 CYP2J2 UGT1A6 TUG1 MIRLET7BHG LOC100507389 LAMTOR2 PRSS1 CIMAP1D VANGL2 LOC339988 MYSM1
PAX4 TBC1D23 DANCR RBM20 ZBTB8B KRTAP9-3 NFKBIE SERPINF1 PRR19 KRTAP4-3 RPIA TTC8 PSME1 RRAGB ANKUB1 ZNF503-AS2 PRPF3 IRX4-DT PIP4P2 LINC00929 LOC100506354 RNF182 SPANXC LRFN3 BOLA1
NPDC1 DNAL1 RMI1 NDP C2CD5 ASCC2 OLFML3 ZNF197 FZD7 SLC25A26 SLC27A2 ADRA1A ZNF501 SIX6 POU4F1 ANO9 TMEM200B ZNF613 CD81 LSM6 LOC101929378 PRPSAP1 RTBDN FXYD6 CMBL
CPA4 KIFC3 UTP3 COMMD9 MAP1A RIMOC1 GAPDHS PLPP6 PLS3 GJA5 NAA40 RIOK1 ENOPH1 IQCH-AS1 RNF121 ANKRD1 RAX MOB3C MEGF8 SSR4P1 PAQR4 PCP4 KLHDC7A MPPED2 FAM78A
SLC67A2 NDUFA9 CCKAR PROK1 LOC653602 FLJ37786 USF1 PYCARD GJA8 ZNF836 LOC101929690 SCRN3 GORAB MRGPRX2 LOC441178 CYP2W1 UBR3 GTF2H3 SLCO5A1 H2AC16 FAM27E3 GPR45 METTL2B NDUFA8 CLC
